Gene set: Perturb_17218_KD_OCT4_ERP128142
Species: Homo sapiens
Database: Harmonizome dataset PerturbAtlas Signatures of Differentially Expressed Genes for Gene Perturbations
Description: KD perturbation targeting OCT4 in TE03 (I3) human embryonic stem cells (hESCs) cell line (Study accession: ERP128142) (PerturbAtlas)
Set type: gene perturbation
Association: gene-gene perturbation associations by differential expression of gene A following perturbation of gene B
Measurement: gene expression by RNA-seq

Increased expression (100):
- PRDX6 (peroxiredoxin 6)
- SLC3A2 (solute carrier family 3 member 2)
- FSCN1 (fascin actin-bundling protein 1)
- RAPSN (receptor associated protein of the synapse)
- FGFR1 (fibroblast growth factor receptor 1)
- YWHAZ (tyrosine 3-monooxygenase/tryptophan 5-monooxygenase activation protein zeta)
- CTNNB1 (catenin beta 1)
- WNK1 (WNK lysine deficient protein kinase 1)
- MACF1 (microtubule actin crosslinking factor 1)
- KTN1 (kinectin 1)
- DSG2 (desmoglein 2)
- TPM1 (tropomyosin 1)
- TPM3 (tropomyosin 3)
- TPM4 (tropomyosin 4)
- TLN1 (talin 1)
- COL2A1 (collagen type II alpha 1 chain)
- P4HB (prolyl 4-hydroxylase subunit beta)
- MYL6 (myosin light chain 6)
- SURF4 (surfeit 4)
- ATP1A1 (ATPase Na+/K+ transporting subunit alpha 1)
- FN1 (fibronectin 1)
- GNAS (GNAS complex locus)
- MAGED2 (MAGE family member D2)
- CD63 (CD63 molecule)
- DYNC1H1 (dynein cytoplasmic 1 heavy chain 1)
- LAMC1 (laminin subunit gamma 1)
- PODXL (podocalyxin like)
- TAGLN2 (transgelin 2)
- IQGAP1 (IQ motif containing GTPase activating protein 1)
- THBS1 (thrombospondin 1)
- RPN2 (ribophorin II)
- SLC2A3 (solute carrier family 2 member 3)
- STMN1 (stathmin 1)
- MYH9 (myosin heavy chain 9)
- APLP2 (amyloid beta precursor like protein 2)
- SPTAN1 (spectrin alpha, non-erythrocytic 1)
- CEMIP2 (cell migration inducing hyaluronidase 2)
- MORF4L2 (mortality factor 4 like 2)
- HAPLN1 (hyaluronan and proteoglycan link protein 1)
- NECTIN2 (nectin cell adhesion molecule 2)
- ACTG1 (actin gamma 1)
- CDH1 (cadherin 1)
- ENAH (ENAH actin regulator)
- SERPINH1 (serpin family H member 1)
- COL4A2 (collagen type IV alpha 2 chain)
- COL4A1 (collagen type IV alpha 1 chain)
- PTPRF (protein tyrosine phosphatase receptor type F)
- COL1A1 (collagen type I alpha 1 chain)
- ARF1 (ARF GTPase 1)
- VCAN (versican)
- ITGAV (integrin subunit alpha V)
- LRP1 (LDL receptor related protein 1)
- COL1A2 (collagen type I alpha 2 chain)
- DSP (desmoplakin)
- AP2B1 (adaptor related protein complex 2 subunit beta 1)
- TMBIM6 (transmembrane BAX inhibitor motif containing 6)
- TMSB4X (thymosin beta 4 X-linked)
- FASN (fatty acid synthase)
- SCD (stearoyl-CoA desaturase)
- LAPTM4B (lysosomal protein transmembrane 4 beta)
- ACTC1 (actin alpha cardiac muscle 1)
- ITGB1 (integrin subunit beta 1)
- FAT1 (FAT atypical cadherin 1)
- CALU (calumenin)
- CALM3 (calmodulin 3)
- TAGLN (transgelin)
- SEC61A1 (SEC61 translocon subunit alpha 1)
- DAG1 (dystroglycan 1)
- ADAM19 (ADAM metallopeptidase domain 19)
- LAMB1 (laminin subunit beta 1)
- ACTN1 (actinin alpha 1)
- ACTN4 (actinin alpha 4)
- ADGRL2 (adhesion G protein-coupled receptor L2)
- CALR (calreticulin)
- FLNA (filamin A)
- PSMD2 (proteasome 26S subunit ubiquitin receptor, non-ATPase 2)
- FSTL1 (follistatin like 1)
- PKM (pyruvate kinase M1/2)
- ANKRD1 (ankyrin repeat domain 1)
- ANXA5 (annexin A5)
- MMP14 (matrix metallopeptidase 14)
- GNB1 (G protein subunit beta 1)
- CALD1 (caldesmon 1)
- FLNB (filamin B)
- PXDN (peroxidasin)
- PLS3 (plastin 3)
- SLC7A5 (solute carrier family 7 member 5)
- CDH2 (cadherin 2)
- FZD7 (frizzled class receptor 7)
- CTNNA1 (catenin alpha 1)
- COL18A1 (collagen type XVIII alpha 1 chain)
- PSAP (prosaposin)
- APP (amyloid beta precursor protein)
- IGFBP5 (insulin like growth factor binding protein 5)
- PEG10 (paternally expressed 10)
- KRT8 (keratin 8)
- KRT18 (keratin 18)
- HDLBP (high density lipoprotein binding protein)
- TMSB10 (thymosin beta 10)
- SPARC (secreted protein acidic and cysteine rich)

Decreased expression (100):
RYR2, CSMD2, CPT1A, CABLES1, TERT, ATXN7L1, TRIM14, SLC16A10, H2AC6, CUTC, OGDHL, CHGA, DIRAS1, GPR27, STEAP3, SCN8A, MAP2K6, ATP2A3, PIPOX, PGBD5, FAM216A, SLC43A1, CA14, IRS4, C14orf132,
PCOLCE2, SYT14, PPP2R2C, NTHL1, KIF5A, GRID2, KCNQ2, LDB2, ADGRG2, BCL11A, BEND4, TOX3, MUC3A, SOCS1, RYR1, PLAAT5, WSCD1, STAC, KIZ, FAR2, BRSK2, PTCHD1, WIPF3, AP3B2, PDE4B,
CHST4, HLA-DOA, FOXM1, RHBDL3, TEX15, FBXO41, ZDHHC22, ST6GAL2, RFLNB, KRTCAP3, FAM20A, HERC5, TMEM178B, EPHA7, PRKAR2B, B3GAT1, GCNT4, COL14A1, SYT2, NKAIN1, ADCY5, MTM1, TFAP4, TAF4B, RIMS4,
CDHR1, MT1X, MT1F, ZBTB3, CACNA2D2, ZNF829, SDHD, NEFH, TFCP2L1, FLT4, LCK, TIMP4, NAP1L3, NAP1L2, GPR19, MT2A, RGS16, TMEM132B, PODXL2, GABRQ, NGFR, GNG4, UGT3A2, PRKG1, RPP25
